Screen Isoginkgetin Blocks Elongation GSE86857 9
Homo sapiens, Enrichr library RNAseq Automatic GEO Signatures Human

Study: GSE86857
Set type: genes differentially expressed between conditions of a GEO RNA-seq study

Up-regulated or higher (250):
ITGA11, CLU, TUBB, STMN1, MAN1A2, MRFAP1, COX8A, SDC2, HINT1, ATP6V0E1, RAN, NQO1, TMEM123, ISG15, GNAS, ITGB1, RPL24, MYL9, CDKN2A, CLTB, RPL8, RHOA, MMADHC, PSMA7, ADIPOR1,
CANX, ANXA2, MSN, FSTL1, MRPL14, PPP1R14B, SLC25A3, IGFBP7, GPNMB, PRDX2, RANBP6, MTPN, RPL29, OAZ1, RPL6, TIMP1, FBLN1, A2M, H3-3A, CDC50A, PTP4A2, HMGB1, PLA2R1, TMSB4X, SRGN,
ATP6V1G1, CETN2, RPL11, DSTN, ENO1, ITGAV, RPL9P8, GHITM, XRCC6, C1orf198, PRDX5, SELENOF, NRAS, ANXA5, GALNT1, CSDE1, PRELID1, EMC7, SNX3, CREG1, MYL12B, FTH1, PFN1, TKT, CHCHD2,
RPL30, PGAM1, MORF4L2, PLS3, NPC2, SRP14, PTGFRN, GSTP1, CD63, ATP6V1E1, TSPAN3, CLIC4, VKORC1, TMED2, TXNDC5, FBLN5, NDUFB1, C1QBP, FBN1, TGFBI, LUM, HLA-C, METTL9, MAGEA6, GUK1,
TUSC3, FN1, PPP1CB, TSPO, NDUFB6, CALR, PCMT1, COL4A2, LAMP2, PRDX6, ARL6IP5, EEF1A1, PLLP, SERPINE1, RPL19, ATP5F1B, NPR3, BSG, RPS2P5, CDC42, NONO, POMP, GRN, PAM, PGK1,
BTBD3, PXDN, SRP9, GLUD1, SDF4, LGALS1, LAPTM4B, SUB1, PEBP1, CALM2, RPL15, EIF5A, PSAP, FIS1, ADAM12, RPS5, LAMP1, P4HB, TMA7, ACKR3, ADAM9, GAPDH, STRAP, CCT5, CYCS,
FOLR1, UBC, GLIPR1, RPS4X, EIF4H, SCARB2, BASP1, HLA-A, CERS6, SPINK6, GNG12, H2AZ1, HTRA1, BRK1, TCEAL9, RPS3, RIMBP3C, CFL1, SLC39A6, SERINC1, OSTC, KLHL9, YBX1, TPM2, TWF1,
NPNT, RAB5C, PPIB, EEF1G, RPLP0, COXFA4, LTAP1, LDHB, TUB, TWSG1, RPS12, NDUFS5, SEPTIN11, PKM, EID1, VAT1, AP2S1, TUBA1B, RP11-159J3.1, RNF11, RPS6, UQCR10, PHB1, ST13, HEXB,
FKBP9, CD59, PSMA2, DAD1, ATP5PD, RPS10, DDOST, B2M, NME2, HLA-B, COL3A1, HSD17B10, GNS, PGRMC1, CYBRD1, ATP5MC2, PTMA, EDIL3, NHP2, SLC25A5, RPS7, FKBP8, FLNA, FTL, TXN,
MYL6, CHP1, TMED10, PERP, TAGLN, YWHAE, SUMO1, ARF1, GJA1, IL6ST, RABAC1, HSPD1, PRDX1, COL4A1, CTSD, TPI1, RPS14, RAP2A, GLO1, CKAP4, LMAN2, EIF3I, UQCRH, TAGLN2, PPIA

Down-regulated or lower (250):
ABCC2, AC007192.4, AC010970.2, ACAP1, ACTL10, ADGRE2, ANGEL1, ANK3, ANKRD36C, ARID3A, ARID5B, ARSD, ATXN3, AUP1, BAHCC1, BMP5, BNIP3P25, BRF1, C10orf95, C19orf48P, C8orf58, CARD14, CCDC169, CCDC92B, CCDC9B,
CCNL1, CDH10, CFAP157, CFAP54, CH17-270A2.2, CIDEB, CLDN11, CLK3, COX7C, CPAMD8, CSKMT, CTC1, CUL9, DBP, DDX39B, DENND4B, DHRS2, DKC1, DNAI7, DNAJB12, DND1P1, DPP6, EIF1AXP1, EIF4A1, EIF4A2,
EP400, ERCC6, ESRP2, FAM86HP, FANCA, FASTKD4, FBXL22, FLRT1, FLT1, FMNL3, FOXL2NB, FSD2, GABRP, GAREM2, GNL3, GRAMD1B, GRAMD4P3, GTF2IP13, GTPBP2, GUCY2EP, H2AC19, H3-4, HCN3, HINT3, HLA-DQA1,
HMCN2, HNRNPA3P6, HNRNPH3, HOXB13, HSPA8, INPP5D, ITGB1BP2, JAM3, KAT7, KAZALD1, KIF13B, KLF15, KLRC4-KLRK1, LCNL1, LINC02210, LIPH, LMTK1, LRRC37A, LRRC37A4P, LRRK1, LRTM1, LSAMP, LSR, MAB21L2, MAGIX,
MCMDC2, MICA, MNMIP1, MORN1, MST1R, MT-ATP8, MT-ND1, MT-ND2, MT-ND4, MT-ND4L, MT-ND5, MT-ND6, MTND1P23, MTND5P11, MYO1G, MYT1L, NAV3, NCALD, NEDD4, NEO1, NOP53, NOP56, NOXA1, NPIPA8, NUDT13,
ODF2L, PCDHB1, PCNT, PGM5P2, PHB2, PITX3, PLEKHA6, PLEKHH1, PMS2P1, PMS2P7, POLA2, POLH, POLR2J3, PPM1N, PRRG3, PSMD10P1, PTCH2, RABGGTB, RACK1, RAD51D, RANBP1, RBMX, RDH16, RGL3, RGS16,
RIMS4, RP1-179P9.3, RP1-76C18.1, RP11-101O6.2, RP11-1348G14.6, RP11-354K4.1, RP11-47I22.4, RP11-480G7.2, RP11-488L18.4, RP11-673C5.1, RP11-677M14.6, RP13-1032I1.10, RPL10, RPL12P16, RPL13, RPL13A, RPL17, RPL18A, RPL21, RPL23, RPL23A, RPL27A, RPL3, RPL32, RPL4,
RPL5, RPL7A, RPS11, RPS13, RPS2, RPS20, RPS3A, RPS6KA6, RPS8, RPSA, RUFY2, SACK1A, SCAMP4, SCUBE3, SCYL3, SEPTIN1, SHF, SHISA9, SIAE, SLC12A3, SLC15A2, SLC16A10, SLC24A2, SLC25A45, SLC29A2,
SLC35G6, SLC44A3-AS1, SLC4A1, SLC60A2P1, SNHG32, SNHG33, SNX31, SPATA17, SPINK9, SPIRE2, SPPL2B, SSBP2, SSR4P1, STAT5A, STX16, SULT1A1, SYT14, TACR2, TAF1D, TEKTIP1, TFAP2A, TMC5, TMEM107, TMEM184A, TPT1,
TSPAN7, TSPAN8, TTC19, TTI2, USP4, USP43, USP8, VAV2, VMP1, VPS13D, VSIG10L, WDPCP, WDR74, XAF1, ZDHHC23, ZFPM1, ZMYM2, ZNF133, ZNF333, ZNF354B, ZNF546, ZNF587B, ZNF638, ZNF672, ZNF75A
